Organism: Homo sapiens
Source: CM4AI KOLF21J CRISPRi Gene Perturbation Atlas, Harmonizome

Up-regulated genes (228):
A3GALT2, ABHD1, ABHD10, ABHD15, ACKR5, ACP7, ADAM8, ADAMTSL2, ADGRG1, ADIG, AGER, AGTR1, AMN, ANKRD31, ANKRD53, APP, AREG, ARHGAP40, ARL10, ATP6V0A4, B3GALT2, BAHD1, BDKRB2, BMPER, BMPR1B,
C12orf75, C17orf100, C22orf23, C3orf80, C8orf48, CACNA1C, CALCA, CARD14, CATSPER3, CCDC83, CCN3, CD2, CDC42EP1, CFAP276, CITED1, CKMT1A, CLDN14, CNTFR, COL17A1, COL6A1, COQ2, COXFA4L3, CPA2, CSTL1, CXCL16,
CXCL2, DAPP1, DCAF10, DDX11, DDX4, DHX16, DHX58, DMRTC2, DNAH12, DSPP, DTYMK, EFCAB6, EGLN2, EGR2, ELAVL4, ELOVL3, EPHA5, EPHX4, EPN3, EXD2, FADS6, FAH, FAM186B, FFAR4, FGFBP1,
FIMP1, FLACC1, FNDC1, FOXA2, FOXP3, FPR1, FUCA1, FYB1, GABRA4, GABRD, GADL1, GAGE10, GALM, GAR1, GASK1B, GCNT3, GFRA4, GHRH, GJA3, GNA15, GOLGA8H, GOLGA8N, GREM1, GSTT4, GYS1,
H4C2, HACL2, HES3, HTR3B, IDH3A, IER5L, IFITM10, IHH, JAKMIP3, KAZALD1, KCNA3, KCNG2, KRT15, LEMD2, LILRB3, LIX1, LRRC37A2, LRRC63, LYVE1, MAGI3, MAP3K7CL, MEI1, MGAT5B, MILR1, MIPEP,
MSANTD1, NAA60, NAP1L5, NAPSA, NLGN1, NLRP14, NOS1AP, NPFFR1, NR2F2, NUFIP2, OCSTAMP, ODAPH, OIT3, OR56A4, ORM2, OSGIN1, OTOF, P2RY2, PADI1, PAX5, PCDHA5, PCDHB13, PDE1A, PDZRN4, PKHD1L1,
PLCD4, PLEK2, PNLDC1, POLR1D, PTGR3, PTPRQ, PWWP3B, PXT1, RAG2, RAPGEF6, RASGRF1, RAX2, REC114, REELD1, RGCC, RSPH14, SCGN, SCRG1, SFXN4, SHC2, SHE, SIGLEC16, SLC25A40, SLC30A2, SLC38A3,
SLC47A2, SLC51B, SLC5A9, SLC7A13, SMARCA1, SMIM45, SMPD3, SOAT2, SP5, SPATA22, SPINK6, ST8SIA4, SULT1A2, SULT1C2, SULT6B1, SYT15, TAFA3, TCAP, TCEA3, TESPA1, TEX12, TEX26, TFAP2A, TGM4, THOP1,
TLDC2, TMC2, TMEM238L, TMEM31, TMEM52B, TMIE, TMPRSS11D, TMTC2, TNFRSF19, TRPV6, TTC16, TTR, TYR, UBE2D2, UNC45B, UPK3B, VPS35L, VWA3A, WDR64, WFDC11, WNT10B, WNT3A, XG, ZCCHC12, ZNF575,
ZNF622, ZP1, ZSCAN5B

Silenced gene: AIFM2
